Organism: Homo sapiens
Source: CM4AI KOLF21J CRISPRi Gene Perturbation Atlas, Harmonizome

Up-regulated genes (201):
ABCB5, ABTB1, ADD2, ADRB1, ANGEL1, ANGPTL3, ANKRD2, ANKRD62, ANO4, APOBEC3A, APOH, ARHGAP15, ART1, ASAH2, ASTL, ATP6V1B2, ATP8B2, B3GALT2, BAG2, BEND2, BMP5, BSPH1, BTBD16, BTBD19, C13orf46,
C1orf141, C1QL1, C22orf42, C3orf22, CABP4, CATSPER3, CD3G, CDK5RAP1, CDKN2A, CERKL, CFAP206, CIMAP1D, CIMIP6, CLEC3B, CLEC4F, CLMB, COLEC10, COMP, CPLX4, CRHBP, CSF3, CTSW, CYP26C1, CYP2A6, DAW1,
DCAF12L2, DDHD2, DLST, DMRT1, DPF2, DSG1, DUXB, EBI3, EFCAB9, EGR1, EMCN, ENDOU, ENTHD1, EPPIN, EXOC3L1, EXTL1, FAM209B, FBXO17, FBXO28, FETUB, FGD2, FKBP10, FOXD1, GAD2, GAS2L2,
GCOM1, GJD2, GNA15, GNAI2, GNG13, GOLGA8J, GPR35, GPR75, GPRC5A, GRAP2, GRM3, GSTA1, H2BC1, H4C15, HCFC2, HES5, HSPB9, IGFL3, IL19, IL33, IQCF3, ITGA8, ITGAL, ITGB7, ITGB8,
ITGBL1, KCNE2, KCNK16, KCNK3, KIF4B, KLRF1, LGALS12, LOC124903317, LRCH1, LRG1, LRP3, LTB4R2, LY6G6D, LY6K, MET, MS4A3, MSANTD5, MYBPC1, MYL9, NADSYN1, NLRP9, NOG, NOX1, NPAS4, NPPA,
NPY2R, NYX, OLIG3, OLR1, P2RY2, PADI6, PCDHGB4, PCDHGB5, PDE1B, PHOSPHO1, PKDREJ, PLEK, PLPPR4, PLVAP, POSTN, PPP4R3A, PRDM12, PRG2, PRSS48, PRTN3, PTGDR, QRFP, RAD9A, RAET1G, RASAL3,
RGPD2, RGS18, RIBC2, RND2, RNF145, RNF222, ROPN1L, RORC, RP1, S100A5, SAA2, SAMD7, SCNN1D, SDSL, SIDT2, SLC2A5, SLC31A1, SLC35G3, SLC38A3, SLCO1C1, SNTN, SOHLH1, SPDYE2B, SPEM2, SPHKAP,
SPMIP3, SPNS3, SPP2, TBX2, THRSP, THTPA, TMEM225B, TMEM71, TPP1, TRPM5, TRRAP, TRUB2, TSGA13, TSHR, TYR, UCN, UPK1B, WDR87, WFDC11, ZC3H12D, ZCCHC8, ZNF214, ZNF416, ZNF775, ZNF831,
ZP1

Silenced gene: GAA
